CPC014 HT29 6H-BRD-A06929388-10.0
Homo sapiens, Enrichr library LINCS L1000 Chem Pert

Set type: genes differentially expressed after treatment with a drug or compound
Resource: https://clue.io/

Up-regulated or higher (52):
DICER1 IGHM DTNA CAPRIN1 ERLIN1 SLC3A2 RFPL2 SIKE1 PTK2B SH3BP5 MELK SLC22A1 CAPZA2 HOMER2 DTL HSP90B1 C6orf62 PLXNA1 CCKAR SMC1A AMZ2 BBS4 SLC30A10 IFNA14 CDHR1
CENPC SLC38A6 LYRM1 PPP1R14B TBC1D1 SYNGR3 ACTG1 EP300 ACAA2 HAVCR1 CRBN AASS ICAM3 ALDOB NREP EML3 APOE RPL18 SSTR3 ALDH3A1 ERGIC3 BSPRY GJB5 HSPH1 RFX1
HLF PLXDC1

Down-regulated or lower (32):
- CLPP (caseinolytic mitochondrial matrix peptidase proteolytic subunit)
- ZNF862 (zinc finger protein 862)
- ARPP19 (cAMP regulated phosphoprotein 19)
- ZNF91 (zinc finger protein 91)
- BLNK (B cell linker)
- FGA (fibrinogen alpha chain)
- PLCB3 (phospholipase C beta 3)
- DNAH6 (dynein axonemal heavy chain 6)
- FAM163A (family with sequence similarity 163 member A)
- TMCO1 (transmembrane and coiled-coil domains 1)
- SPAG7 (sperm associated antigen 7)
- BCL7A (BAF chromatin remodeling complex subunit BCL7A)
- EBP (EBP cholestenol delta-isomerase)
- NR1H2 (nuclear receptor subfamily 1 group H member 2)
- AURKA (aurora kinase A)
- HESX1 (HESX homeobox 1)
- CREBBP (CREB binding lysine acetyltransferase)
- PRKAR1A (protein kinase cAMP-dependent type I regulatory subunit alpha)
- ABHD5 (abhydrolase domain containing 5, lysophosphatidic acid acyltransferase)
- ATXN7L1 (ataxin 7 like 1)
- ZNF83 (zinc finger protein 83)
- PRKAR1B (protein kinase cAMP-dependent type I regulatory subunit beta)
- CTTN (cortactin)
- ARTN (artemin)
- ADK (adenosine kinase)
- CPSF7 (cleavage and polyadenylation specific factor 7)
- ITCH (itchy E3 ubiquitin protein ligase)
- ZNF821 (zinc finger protein 821)
- NOS3 (nitric oxide synthase 3)
- CLN5 (CLN5 lysosomal BMP synthase)
- CALM1 (calmodulin 1)
- DTNA (dystrobrevin alpha)
